Set: Silodosin_NCI-H460
Species: Homo sapiens
Database: Harmonizome dataset Tahoe Therapeutics Tahoe 100M Perturbation Atlas
Description: Silodosin perturbation in NCI-H460 cell line (Tahoe Therapeutics)
Set type: drug perturbation
Association: gene-drug perturbation associations by differential expression of gene following drug perturbation
Measurement: gene expression by RNA-seq

Increased expression (100):
COL5A2, NALF1, FNDC3B, ASPH, PTPN12, HSP90AA1, NAMPT, PDE4D, PCBP2, NRCAM, HSP90AB1, NUP58, KDM6A, DHX9, LSAMP, PDE3A, GBE1, KMT2E, AGFG1, KMT2C, MAP4K4, DPY19L1, ESYT2, HNRNPU, MGAT5,
ECPAS, USP9X, UBA6, MSN, CDH13, TPM3, NCKAP1, AHR, RNF145, DNAJC5, GPRIN3, SPAG9, HELZ, RBM39, SFPQ, PUM2, TENT5A, BTAF1, CHD1, SUCO, RTN4, SP3, DPP10, MATR3, HNRNPA2B1,
TNIP1, ECT2, TXNRD1, FAM13A, UGCG, EIF4B, SOD2, HNRNPA1, TTC28, BCLAF1, GALNT15, HYCC1, AHCTF1, CPNE8, POTEF, CTNNA1, TNFAIP3, YWHAG, PSD3, USP3, TRA2A, PSME4, RAD23B, EZR, ZNF292,
ATP13A3, CDC73, ADAM9, XPO1, CD46, OLA1, SREK1, TFG, EIF4G2, NPM1, KCTD3, VMP1, HNRNPA3, GRB10, UNC5D, CAMTA1, EFNA5, OASL, ERO1A, VPS13C, CHD1L, AKT3, WAC, YWHAQ, HNRNPH3

Decreased expression (100):
- CD55 (CD55 molecule (Cromer blood group))
- GAPDH (glyceraldehyde-3-phosphate dehydrogenase)
- VIM (vimentin)
- HSP90B1 (heat shock protein 90 beta family member 1)
- TMSB10 (thymosin beta 10)
- FTL (ferritin light chain)
- KYNU (kynureninase)
- CYP1B1 (cytochrome P450 family 1 subfamily B member 1)
- RPL12 (ribosomal protein L12)
- TFPI2 (tissue factor pathway inhibitor 2)
- MT2A (metallothionein 2A)
- GDA (guanine deaminase)
- RPS6 (ribosomal protein S6)
- PDE10A (phosphodiesterase 10A)
- RPL37A (ribosomal protein L37a)
- RPLP1 (ribosomal protein lateral stalk subunit P1)
- RPL35A (ribosomal protein L35a)
- IGFBP3 (insulin like growth factor binding protein 3)
- TPT1 (tumor protein, translationally-controlled 1)
- TM4SF1 (transmembrane 4 L six family member 1)
- NPAS2 (neuronal PAS domain protein 2)
- PTMA (prothymosin alpha)
- PITPNC1 (phosphatidylinositol transfer protein cytoplasmic 1)
- RPL31 (ribosomal protein L31)
- RPS19 (ribosomal protein S19)
- RPL23 (ribosomal protein L23)
- RPS12 (ribosomal protein S12)
- HERC4 (HECT and RLD domain containing E3 ubiquitin protein ligase 4)
- RPS8 (ribosomal protein S8)
- RPS3 (ribosomal protein S3)
- SAMD4A (sterile alpha motif domain containing 4A)
- FN1 (fibronectin 1)
- S100A6 (S100 calcium binding protein A6)
- RPL19 (ribosomal protein L19)
- RPS24 (ribosomal protein S24)
- RPL7A (ribosomal protein L7a)
- BASP1 (brain abundant membrane attached signal protein 1)
- VCL (vinculin)
- RPL36 (ribosomal protein L36)
- RPL26 (ribosomal protein L26)
- RPL36A (ribosomal protein L36a)
- EIF1 (eukaryotic translation initiation factor 1)
- GNAS (GNAS complex locus)
- TGFBI (transforming growth factor beta induced)
- RPL9 (ribosomal protein L9)
- RPS27 (ribosomal protein S27)
- SLC7A11 (solute carrier family 7 member 11)
- RPS27A (ribosomal protein S27a)
- NCOA7 (nuclear receptor coactivator 7)
- RPL34 (ribosomal protein L34)
- ELL2 (elongation factor for RNA polymerase II 2)
- ACTG1 (actin gamma 1)
- RPL35 (ribosomal protein L35)
- RPLP2 (ribosomal protein lateral stalk subunit P2)
- RPL13A (ribosomal protein L13a)
- CSGALNACT1 (chondroitin sulfate N-acetylgalactosaminyltransferase 1)
- RPLP0 (ribosomal protein lateral stalk subunit P0)
- RPS29 (ribosomal protein S29)
- RPL11 (ribosomal protein L11)
- RPS14 (ribosomal protein S14)
- COL4A5 (collagen type IV alpha 5 chain)
- OSMR (oncostatin M receptor)
- RPS16 (ribosomal protein S16)
- ABL2 (ABL proto-oncogene 2, non-receptor tyrosine kinase)
- RPL37 (ribosomal protein L37)
- RPS25 (ribosomal protein S25)
- SLC38A2 (solute carrier family 38 member 2)
- EEF2 (eukaryotic translation elongation factor 2)
- RACK1 (receptor for activated C kinase 1)
- NDRG1 (N-myc downstream regulated 1)
- ADGRD1 (adhesion G protein-coupled receptor D1)
- SLC25A37 (solute carrier family 25 member 37)
- SRGN (serglycin)
- ZC3HAV1 (zinc finger CCCH-type containing, antiviral 1)
- FNDC3A (fibronectin type III domain containing 3A)
- SH3KBP1 (SH3 domain containing kinase binding protein 1)
- WSB1 (WD repeat and SOCS box containing 1)
- SERPINE2 (serpin family E member 2)
- TBCA (tubulin folding cofactor A)
- BPTF (bromodomain PHD finger transcription factor)
- STC1 (stanniocalcin 1)
- B2M (beta-2-microglobulin)
- RPL5 (ribosomal protein L5)
- SLC25A5 (solute carrier family 25 member 5)
- SMAD2 (SMAD family member 2)
- SRGAP1 (SLIT-ROBO Rho GTPase activating protein 1)
- NAP1L1 (nucleosome assembly protein 1 like 1)
- RPL32 (ribosomal protein L32)
- RPS13 (ribosomal protein S13)
- HSPA5 (heat shock protein family A (Hsp70) member 5)
- ANTXR1 (ANTXR cell adhesion molecule 1)
- PHF20 (PHD finger protein 20)
- YBX3 (Y-box binding protein 3)
- RPL10A (ribosomal protein L10a)
- ADAMTS6 (ADAM metallopeptidase with thrombospondin type 1 motif 6)
- IGF1R (insulin like growth factor 1 receptor)
- RPL17-C18orf32 (RPL17-C18orf32 readthrough)
- SLC25A6 (solute carrier family 25 member 6)
- NTN4 (netrin 4)
- ATP5F1E (ATP synthase F1 subunit epsilon)
